# NR2C2 knockdown 96h PC3

Organism: Homo sapiens
Source: Enrichr library L1000 Kinase and GPCR Perturbations
Set type: genes differentially expressed after knockdown, knockout, mutation or overexpression of the named gene
Resource: https://clue.io/

Up-regulated or higher (300):
ABCD4, ABL2, ACE, ACKR2, ACOX1, ACTN3, ACVRL1, ADAM20, AKAP1, AKAP5, ALX3, AMACR, AMELY, AMOT, ANGPT4, ARHGAP10, ARHGEF15, ARSF, ATG10, ATG4A, ATP6V1D, AVPR1A, AZGP1P1, BCKDK, BMP3,
BTBD7, BTRC, BUD31, C2CD5, CAPN5, CAV3, CCR9, CD28, CD40LG, CDK13, CDKL5, CDX4, CEACAM4, CHD1, CHRM4, CHRND, CHST5, CIB2, CLDN11, CLK3, CLUL1, COLQ, COMMD4, COPE, CPLANE2,
CRYBG2, CYP2U1, CYTH3, DAB1, DCLK2, DENND6B, DGKQ, DHRS7, DNAJC22, DND1, DOC2B, DRD2, DVL2, E2F2, ENGASE, EPN3, ERICH1, ESRRB, EVC, EXOC7, FAM13C, FAM224A, FAM76A, FBXL18, FER1L4,
FGF4, FHIP2B, FLT3LG, FMO6P, FRAS1, FRMD4B, FRMD8, FUT3, FUT6, GAB1, GABRQ, GABRR1, GAK, GALK1, GCNT4, GJA3, GJA9, GNPTAB, GP2, GP9, GPR31, GPR35, GPR50, GPR6, GRAP,
GRIN2B, GSS, GSTCD, GYS1, H2AC18, HCN4, HCRT, HDAC3, HECW1, HERC3, HHLA2, HMGB1, HNF4G, HNRNPA2B1, HOXA4, HOXB1, HTR4, IFNA6, IGHG1, IKZF2, IL25, INO80D, INTS12, ITGB8, KANSL3,
KCNE2, KCNK13, KIAA0087, KIR2DL4, KLHL22, KRT19P2, KRT32, LAMA4, LETM1, LINC00574, LMAN1L, LOC100130331, LOC100507164, LOC441601, LOC647070, LOC729164, LOC79015, LOXL3, LRRN2, MAPK4, MAS1, MEGF6, MFAP3, MIOS, MIP,
MIR622, MMP24, MPI, MT4, MTMR1, MTMR10, MTNR1B, MUSK, MYCNOS, MYF5, MYOZ3, NARF, NBR2, NDST3, NEU3, NHERF4, NPAP1, NPEPPS, NPFF, NPHS1, NPY6RP, NR5A1, NUDT9, OCM2, OPN1SW,
OR11A1, OR2H2, OR2S2, OR3A3, OR6A2, OR7A10, OTOF, OXLD1, PACC1, PARP16, PCDH11X, PCDHB1, PCSK6, PDCD1LG2, PDPK1, PFKFB4, PIAS4, PITX3, PLA2G2E, PLA2R1, PLEKHM1, PNMA2, POLR2J4, POU6F2, PPARA,
PRAMEF12, PRDM11, PRDM12, PRO2964, PRPH2, PRPSAP1, PRR34, PSG1, PSG11, PSG2, PSG3, PTGDR2, PTGIR, PTPRB, PTPRT, QTRT1, RALGAPB, RAP2B, RASSF7, RBMX2, RCVRN, RENBP, RFC1, RFPL2, RGS14,
RNASEL, RNF185, RPS20, RPS3A, RRH, RXFP3, SARDH, SBSPON, SCAMP5, SCNN1G, SEMA4G, SH2D3C, SH3GL1, SIRT3, SLC19A4P, SLC22A14, SLC44A4, SLC49A3, SLC5A4, SLC5A5, SLC5A7, SLC67A1-AS, SLC6A20, SMUG1, SPIN2A,
SPTB, SRPK2, SSTR1, STARD5, SYNRG, SYT12, TACR1, TAS2R3, TAS2R4, TBCD, TBX1, TEX28, TEX41, TGM3, THTPA, TM9SF3, TOP3A, TPT1P8, TRHR, TRIM31, TRIM66, TRPC3, TRPM1, TRPM6, TTC21B,
UCN, UNC93A, USP22, UXT, VAMP5, VPS13C, VPS53, WIPI2, WNT8B, XKR8, XYLB, YTHDC1, YWHAH-AS1, ZBTB7A, ZIC4, ZNF154, ZNF334, ZNF337, ZNF460, ZNF471, ZNF507, ZNF654, ZNF839, ZNHIT3, ZNRF4

Down-regulated or lower (300):
SNX19, CEP164, SLC25A6, JPH3, ZNF225, ZNF674, NOL6, LAMB4, ZNF549, ARHGAP28, MAPRE3, CCDC181, TTC17, KCNJ5, GPR135, RPL12, MYL10, CBX8, SLC4A5, NR2F6, ANKRD7, RS1, C3orf36, BTG4, CEP43,
GPATCH4, RAX, PYGO1, ZNF197, LBX1, SMG7-AS1, PRKN, SPINT3, TAS2R9, PDHA2, KRT35, DHX34, MTMR7, PCDHB8, NCR1, PLSCR2, PURG, PHF24, CYLC2, ATP8B3, C11orf24, CD101, RPS28, GFM1, TBR1,
NPAS1, HPCAL4, KIF24, KCNG1, MTHFR, KCNV2, ZNF442, GTPBP10, MAGEB4, PIWIL1, AKT2, ELOA2, METTL16, HTR2A, TUBA3C, OR7E87P, MYCN, KHK, SLC5A12, STAMBPL1, FBXO22, TRMT44, HPSE2, KPNA5, ILRUN,
DDX51, GABRA3, RGS6, HAND2, GNAT3, EXTL1, SCN2B, DMRT1, DDR1-DT, SLC66A1, RFPL1, TLX2, DLGAP2, CDKL1, SSTR5, H4C6, KIAA0586, IFT54, ALKBH4, ZKSCAN8, OGFOD2, CRX, RAB8A, ASCL2, ADAMTS20,
GRIN1, ADAM30, HCRTR2, ADAM7, WDR62, IRGC, C13ORF41, ZNF157, IGHV5-78, SPATA31C2, SNTG2, SLC26A1, LRIT1, GK2, DSTYK, MARCHF7, SMARCA2, CRYGB, VENTXP1, EDDM3A, PIN1P1, FAM182B, GPR25, DLX4, SLC25A31,
PDC, PLAA, CHD5, HNRNPA3P1, SP3P, POLR2A, KIFC3, PTGER3, MYH13, ING1, DUX1, TEX15, SPACA1, HS3ST3B1, CRISP1, SMNDC1, CLCA3P, KRTAP9-9, ANP32CP, DISC1, NEU2, RPS6, TEF, ETV2, MORC1,
USP53, RPL5, PTTG2, GALR2, ORC2, PCDHA2, MCF2L2, FKRP, REM1, IMPG2, PBOV1, MTNR1A, EXOC6B, SPO11, PRM2, GPR107, S1PR2, PGK2, SIGLEC8, C16orf95, DIO3, VCX2, GABRG3, TFDP3, NHLH2,
H2BC13, GIPR, UBC, PMCHL1, ARCN1, LOC100131298, MYH15, TEX12, GARNL3, CADM4, POLR2C, KNL1, RBMY2FP, ANAPC13, ZFPL1, MAPK8, SPRYD7, NFX1, AKIRIN2-AS1, ZSCAN12, NDUFA10, CSNK1G1, R3HDM1, RBMXL2, CEP85,
NMBR, CCDC144A, TRIM17, DMC1, TNP2, PEX5L, MAPK8IP1, OR7E19P, ZNF550, TUBB7P, LATS1, TRPC5, ELSPBP1, SCAND2P, AP4S1, CBARP, TLL1, TNNI3K, DNAI2, XCR1, CPSF7, FCN2, TLX1, PPIA, GNL3LP1,
DLGAP1, KCNH1, LILRP2, IMPG1, TAS2R7, CFAP43, SAP130, ELP1, SLC2A4, AKAP6, RPL8, NOL10, IL12RB1, EMSY, CYLC1, GLYR1, ZNF234, USH2A, TBL1Y, MROH9, IL10, LAG3, ACSBG2, PDX1, MLNR,
ATP5F1B, RPS16, PRPS1L1, MBOAT7, MLXIPL, LOC100287483, GOLGA8G, IFNA8, HCG4B, RPL3, MMP16, SLC25A21, DDX28, GHITM, TCL6, KIF25-AS1, POU2F3, ZNF384, GON4L, CHRNA10, KDM5A, RPL17, SBNO1, FGF18, ADAM5,
PPP2CB, RPL7, CYP2R1, ZNF224, EXOSC1, LDHAL6B, RITA1, ERC2-IT1, EPO, LPAL2, SPATA31F2P, SPHK2, TLL2, MAGEC3, NIN, AURKA, AGAP2, CFAP74, SOCS7, PRDM9, USP49, TSSK1B, ATXN2L, CPEB3, LINC00837
